Gene list: AE-70-QB23_0.01uM
Species: Homo sapiens
Database: Harmonizome dataset NIBR DRUG-seq U2OS MoA Box Gene Expression Profiles
Description: Dose=0.01uM, Trifluperidol targeting CYP2D6 (Novartis, 5567)
Link: https://pubchem.ncbi.nlm.nih.gov/compound/5567
Set type: drug perturbation
Association: gene-drug perturbation associations by differential expression of gene following drug perturbation
Measurement: gene expression by RNA-seq

Increased expression (2):
PPDPF, TUBB4B
